Organism: Homo sapiens
Source: Enrichr library LINCS L1000 Chem Pert
Set type: genes differentially expressed after treatment with a drug or compound
Resource: https://clue.io/

Up-regulated or higher (104):
ABLIM1, ALCAM, AREG, ARG1, ARPP19, ATF3, ATP1B1, BCL2A1, BHLHE40, BST2, CCL2, CCNL1, CD36, CD55, CXCL8, CYB5A, CYP51A1, DCN, DDIT4, DUSP1, DUSP2, EEF1A2, EGR1, EGR2, EGR3,
FABP5, FADS1, FAS, FASTKD5, FN1, FOS, GAS7, GDF15, GSTM3, HLA-B, HLA-C, HLA-F, HLA-G, ICAM1, ID2, IER3, IFI27, IFT57, IGF1, ISG15, KCNAB2, KLF10, LAPTM4B, LTA4H, MAFF,
MAOB, MCOLN1, MSLN, MSMB, MYC, MYH10, NARS1, NEFH, NFIL3, NFKBIA, NOLC1, NR4A1, NR4A3, OSBPL10, PAWR, PECR, PELI1, PER1, PLAT, PPBP, PRKAR2B, PRMT1, PRSS21, RAB11FIP1, RARRES2,
RSRP1, SEMA3B, SERPINF1, SFTPA2, SFTPB, SFTPC, SGK1, SIK1, SLPI, SOX4, SPON1, TCIM, TENT5A, TFRC, THBS1, TICAM1, TIMP1, TIPARP, TM4SF1, TNFAIP3, TRIB1, TSC22D3, TSPAN8, UGCG, USP7,
VCAM1, VCAN, ZFP36, ZNF91

Down-regulated or lower (49):
ACTG2, ADAMTS5, ARHGAP5, AURKA, AUTS2, CANT1, CCNA2, CCND2, CCNF, CDC20, CDCA4, CHD7, CNOT4, CRK, CSNK1D, DKFZP586I1420, DKK3, EFEMP1, FCGBP, FEZ1, FXYD5, GABPB1, GALC, GALNT12, GARRE1,
GRIA2, GSDMB, HOXB7, IGFBP5, KCTD5, KRT15, MID1IP1, NT5E, NUP62, PBX1, PXDC1, RAB31, RNF128, RPP38, SEPHS1, SNAP25, SOX13, VGLL1, VTCN1, YKT6, YWHAE, ZHX2, ZMIZ1, ZNF22

Set: LJP005 SKBR3 3H-BX-912-10
